Gene set: BRD-K37433647
Species: Homo sapiens
Database: Harmonizome dataset LINCS L1000 CMAP Chemical Perturbation Consensus Signatures
Set type: small molecule perturbation
Association: gene-small molecule associations by differential expression of gene following small molecule perturbation
Measurement: gene expression by L1000 assay

Increased expression (223):
RPL39L, PRCP, BCL7B, FIS1, LGALS9, DRAP1, POT1, CCL13, NUP205, IGF2BP3, CPEB1, AKR7A2, CD63, NCKAP1L, RAG1, DNPH1, MPC2, SFRP1, DEFA6, OGFOD3, PLCD1, PLTP, CD180, TMEM134, TBL2,
MYL6, NIPSNAP2, NME3, NECAP2, MELK, CFAP70, MORN1, ALX1, BEX4, PCBD1, DDT, FN3KRP, RBX1, SFI1, CHST11, IL3RA, TRPV6, HLA-DMA, TINF2, RAMP1, PROM1, DPH5, NDUFB2, PDK1, REPIN1,
STEAP1B, VPS35L, CUL9, ARHGEF2, ARL2, KNTC1, SELENOW, SIRAL2, PMM1, HLA-DRB1, NELFA, ARF5, MDK, MARCHF7, DHTKD1, BIRC7, SPEG, COPS6, TSR3, PRRG4, CD28, RFC4, DBR1, PMF1, FAM32A,
SRI, CT62, DCSTAMP, CDH22, PDE6B, ABCG2, DRC9, MTMR1, LUC7L, SLC38A6, CETN2, ACADS, MAN2A1, SRPK2, COX11, SERPINB6, ATP2B4, TAPBPL, HAUS5, MACROH2A1, FCGRT, CTLA4, ROM1, LAMTOR3, SLC25A40,
CNPY3, LAIR1, POLH, TRMU, SAMD14, DENND4C, UQCR11, AOC4P, DCAF6, PLP2, MPG, ARHGAP25, MPST, METTL25B, MAGEH1, HLA-DPA1, RBM17, LMAN1L, ARMCX2, PNMA8A, LPAR1, OPN3, TCN2, DAAM2, NUBP2,
MGST3, TWF2, CYBC1, FAM50A, TBX19, OGFRL1, CSNK1E, MEFV, VIM, IFT52, GPR37, DGKG, PLA2G4A, PXMP2, CUL7, CLCA4, ARHGAP21, MITF, A4GALT, FBN2, MYOC, ITM2C, DUSP10, GNL1, FCGR2B,
MATN4, CHMP7, ZSCAN18, LINC00472, ACVR2B-AS1, DHRS11, HEMK1, PHYHIP, C11orf21, FAM50B, MRAP, SLC22A5, EGFL7, PHB1, RAB3GAP2, CXCR3, GSTT2, CST7, EEF1AKMT3, ZNF133, PRPF39, PTCD1, CDK2AP1, TAPT1, CPM,
CENPI, IGFLR1, TNFAIP8, PEX16, RASGRF1, GTPBP2, ORAI3, NDN, TMED3, TRMT2B, VPS11, ODAD2, CHAF1B, ECI1, LRBA, ZNF783, PTPN22, SLC25A36, DENND5A, STMN1, HDHD5, ADCY7, BLTP1, HLA-DRA, FAM149B1,
SLC29A1, LAMTOR5, MPI, PFDN5, MPP1, BUD23, MFSD12, CRAT, LCMT1, COLEC12, LAX1, UCK2, RINT1, CD40, GALT, FXYD6, MEA1, P2RX1, H1-6, KCNG1, LYST, LRCH3, PPIE

Decreased expression (257):
RPIA DNAJB12 BIRC5 NUAK1 WAC CREB3L1 S100A13 REEP5 MTDH THBS1 NCDN SH2B2 SMC1A SPR IMMT UQCRB KRT23 ABCC8 SCN7A GALNT10 ADGRE1 KCMF1 PABPC3 FTO OR6A2
TBC1D17 RNF103 TNIP1 PTPN21 MISP TIMCC KDM4A IRF2BP1 ADGRE3 ALDH7A1 CCN2 PTPN4 EPAS1 SHROOM2 INSL6 POLR2K MTIF2 SUPV3L1 TRIM26 NUP62 DNMT3L R3HDM1 NEBL CNOT3 ATRNL1
AZIN1 ARSL DIAPH2 SYNGR1 GRIK3 MYH7B CCL20 WWP1 RORA STK10 LARP1 HAL GALR1 CLC SORL1 COX6C POU3F3 TEX261 ASCL2 SLC25A32 NDST3 SYBU SHOX ARHGEF11 GPR35
FBXL18 ZC3H13 SLC8A1 CCDC88C ZC3H3 ZNF460 SMG7 LINC00574 FUT3 SGCB NR5A1 SLC6A1 CHRM2 SLC7A1 TGOLN2 PRKCE RBCK1 SPAG1 GAS2 SNRNP200 PIN1P1 CES1 DNTTIP2 SLC24A2 EIF3H
FGFR4 TFE3 OR11A1 AAK1 ITPK1 POU6F2 CEACAM5 MPP3 MATN3 HNRNPA2B1 PTPRG ADCYAP1 PDZD8 GNA14 CBFB UBTF SAP30L-AS1 DNMT3B WWC2 FOXRED2 PAICS HP GGCX HGD EFR3A
IFNA21 FOXH1 MMP10 GNG3 SPTBN1 IVD MBD2 NR4A2 GMDS TERF1 HIC1 CUL3 EGR1 GADD45A SOX21 PPP6R1 RTF1 PEX5L DYNLT3 HSPA9 PYGB RAPGEF4 FOXD3 COL5A2 ZNF706
STS EMP2 GAPVD1 ACAT2 MTMR10 YME1L1 SLC7A5 CNNM3 GTF3C5 POU4F3 PLEKHH3 CHRM3 GHR SUPT6H SGSM2 HTR3B SPICE1 KANSL1L FUT6 ARG1 TUBG1 ALLC PACS1 CTIF SBF1
HNRNPAB KRTAP1-3 JPH3 ACSL1 LILRP2 MARCHF6 RBMY2FP OXCT1 ACTN3 NIPAL3 C5AR1 CLPB H3-4 RUNX1 CCT8 INSL3 OR10J1 GJA5 LDHA NBN CCT7 EPB41L2 TEAD4 PPEF1 STARD7
PARVA CAPN5 CHST7 PARD3 PSORS1C1 SMG6 CEMIP2 KCTD15 DHCR24 IQCE COL8A1 APOL5 BMP7 TMEM214 GRK5 EBNA1BP2 ZNF407 HSD17B1 ITSN1 FOXA1 DEFA4 EPS8L3 KLC2 LRP4 PREPL
RUNX3 PRG3 UCN RNF115 FAM110B LRTM1 TMEM259 BTF3P11 CELSR3 HBD NBR1 PCDHGC3 IRX5 TRIM3 KMT2B SCNN1A AVEN KRT84 SEC14L3 PWAR5 TH PROSER1 AGR2 HBB NEUROD2
GPR176 SUSD6 POU4F1 PLXNA1 AICDA GUCY2C NDOR1
